Organism: Mus musculus
Source: Enrichr library RNAseq Automatic GEO Signatures Mouse
Set type: genes differentially expressed between conditions of a GEO RNA-seq study

Up-regulated or higher (250):
Acot7 Actb Aldoa Ankrd1 Anxa2 Aprt Atp5f1b Atp5f1d Atp5mc3 Atp5mk Atp5pd Atp5po Atp6v0c Banf1 Basp1 Bop1 Bsg C1qbp Calr Capg Capns1 Ccdc107 Cct3 Cct5 Cct7
Cd63 Cdc37 Cdk4 Cfl1 Chchd2 Cldn3 Clic1 Cops6 Coro1b Cox6b1 Cox6c Cox8a Coxfa4 Cst3 Ctsz Dazap1 Dynll1 Eif1 Eif3b Eif3d Eif3g Eif4a3 Eif5a Eno1 Eno1b
Eno3 Erh Esd Ftl1 Gapdh Gart Gm10123 Gm10275 Gm12895 Gm12896 Gm13394 Gm13841 Gm15459 Gm15500 Gm15772 GM20390 Gm4332 Gm4735 Gm7536 Gm8210 Gnb2 Gpx4 Gstp1 H1f2 H1f4
H2ac12 H2ac13 H2ac15 H2ac18 H2ac20 H2ac4 H2bc12 H2bc18 H2bc24 H2bc8 H3c10 H3c13 H3c15 H3c2 H3c4 H4c1 H4c12 H4c14 H4c18 H4c4 H4c6 H4c8 H4c9 Hint1 HIST1H2AP
Hnrnpl Hnrnpm Hspa5 Hspa8 Hspe1 Junb Krt7 Krt8 Lgals1 Lmna Manf Mdh2 Mif Mybbp1a Myl6 Naca Ndufb9 Nhp2 Nme1 Nme2 Nop2 Nop56 Npm1 Pcbp1 Pcna
Pebp1 Pfkl Pfn1 Phb2 Pkm Polr1d Pomp Ppia Ppp1ca Ppp1r14b Ppp2r1a Prdx1 Prdx2 Prmt1 Psma6 Psma7 Psmb6 Psmb7 Psmc3 Psmc5 Rack1 Rhoc RP23-402O17.1 Rpl10-ps3 Rpl10a
Rpl11 Rpl13 Rpl13a Rpl14 Rpl17 Rpl18 Rpl18a Rpl19 Rpl21 Rpl23 Rpl23a Rpl24 Rpl26 Rpl27-ps3 Rpl28 Rpl28-ps1 Rpl30 Rpl31 Rpl31-ps8 Rpl32 Rpl35 Rpl35rt Rpl36 Rpl36al Rpl37
Rpl37a Rpl38 Rpl39 Rpl41 Rpl6 Rpl7a Rpl8 Rpl9 Rplp1 Rplp2 Rps10 Rps11 Rps12-ps3 Rps13 Rps14 Rps15 Rps15a Rps16 Rps16-ps2 Rps17 Rps18-ps5 Rps18-ps6 Rps19 Rps2-ps10 Rps21
Rps23 Rps23-ps1 Rps24 Rps25 Rps26 Rps27 Rps28 Rps29 Rps3a1 Rps4x Rps5 Rps7 Rps7-ps3 Rps8 Rps9 Rrp1 S100a10 S100a11 S100a4 S100a6 Sars1 Serpinh1 Sf3b4 Slc25a5 Snrpd2
Srm Stip1 Sumo2 Tinagl1 Tkt Tle5 Tma7 Tmem132a Tmsb10 Tmsb4x Tnfrsf12a Tpt1 Tuba1c Tuba4a Tubb4b Tubb5 Txn1 Uba52rt Ubb Ube2s Uba52 Uqcrc1 Vcp Wfdc2 Ybx3

Down-regulated or lower (250):
Abce1, Abhd13, Abi2, Acsl4, Acsl5, Ado, Aff4, Ago3, Akt3, Alg10, Amd1, Amd2, Ankib1, Ankrd13c, Ankrd28, Arhgap5, Arl5a, Arl5b, Armc1, Arpp19, Atf2, Atp11b, Atp13a3, Avl9, Azi2,
Azin1, B230219D22Rik, Bmi1, Bmpr1a, Bmpr2, Bnip3l, Bpnt2, Braf, C1galt1, Cacul1, Cacybp, Cav2, Cbx3, Cbx5, Ccdc50, Ccne2, Ccng1, Ccnyl1, Ccser2, Cd2ap, Cd59b, Cdc42, Cdc50a, Cdk6, Celf2,
Cggbp1, Chml, Cldn12, Clock, Cmah, Cnot6, Cnot6l, Cnot7, Creb1, Crk, Cul5, Dcbld2, Dennd1b, Dlg1, Dpy19l4, Dtx3l, Dzip3, Eeig2, Efr3a, Eif4g2, Elk4, Elovl6, Eps15, Erbin, Esco1,
Evi5, Exoc5, Fam199x, Fam76b, Fem1b, Fyttd1, G2e3, Gabpb2, Gls, Gm21092, Gm28439, Gmfb, Gna13, Gnb1, Gtf2h1, Hipk1, Hipk3, Hmga2, Homer1, Hook3, Hycc1, Hycc2, Idi1, Ids, Ino80d,
Itgav, Ivns1abp, Kif5b, Kitl, Klf3, Larp4, Lats1, Lims1, Lin7c, Lmbrd2, Lpgat1, Lpp, Lratd2, Lrp6, Lrrc58, Lrrc8b, Lysmd3, Magt1, Map3k2, Map3k20, Map3k7, Mapk1ip1l, Mbnl1, Mbnl2, Mbnl3,
Mbtps2, Med13, Med14, Met, Mfap3l, Mib1, Mier1, Mmgt1, Mob1a, Mob1b, Msl2, Mtdh, Mtmr2, Myo5a, Naa50, Nbeal1, Nek7, Nr2c2, Orc2, Otud4, Pafah1b1, Pak3, Pank3, Pbx1, Pcgf3,
Pde7a, Pdpk1, Pds5a, Pdzd8, Phip, Pias2, Pign, Pkn2, Pou2f1, Ppp1cb, Ppp4r3b, Prkar2a, Prkd3, Prrg4, Ptbp3, Pten, Ptp4a1, Ptpn4, Pum2, Pura, Purb, Qki, Qser1, Ranbp2, Rc3h1,
Rc3h2, Rcan3, Rfx7, Rhobtb3, Ric1, Rnf11, Ro60, Rpa1, Rprd1a, Rybp, Samtor, Sanbr, Selenot, Sertad2, Sesn3, Sh3bgrl, Slain2, Slc30a4, Slc35a3, Slc35e2, Slc44a1, Slc5a3, Slc60a1, Smad5, Snx27,
Socs4, Socs5, Sos1, Sp3, Spcs3, Spred1, Ssr3, Strn3, Styx-ps, Taok1, Tbl1xr1, Tcea1, Tcf12, Tead1, Tent2, Tgfbr1, Tmed5, Tmed7, Tmem106b, Tmem245, Tmem263, Tmem33, Tnks2, Tnpo1, Trak2,
Trpm7, Tulp4, Ube3a, Ubn2, Ubxn7, Uhmk1, Usp31, Usp45, Usp6nl, Vkorc1l1, Vps54, Wdr76, Wwp1, Wwtr1, Xiap, Xpo4, Xpo7, Yes1, Zbtb41, Zdhhc2, Zdhhc21, Zfp148, Zfp280d, Zfp644, Zfx

Gene list: Derived Promote Metastasis Iii GSE145317 1
Study: GSE145317
